Gene set: 5-Azacytidine JJN3 4hr-10nM GSE56623
Species: Homo sapiens
Database: Enrichr library RNA-Seq Disease Gene and Drug Signatures from GEO
Study: GSE56623
Set type: genes differentially expressed between conditions of a GEO RNA-seq study
Resource: http://www.ncbi.nlm.nih.gov/geo/

Up-regulated or higher (495):
AATF, ABCE1, ABCF2, AC010970, ACP1, ACTB, ACTG1, ACTR3, ADAR, AFG3L2, AGO2, AIMP2, AK2, AKAP8L, ANKRD17, ANP32A, ANXA7, API5, ARCN1, ARMC6, ASH2L, ATAD2, ATF4, ATP2C1, ATXN2L,
AZIN1, B2M, BAZ1B, BCLAF1, BHLHE22, BRD2, BSG, BZW1, BZW2, C11orf58, C19orf48P, C6orf89, C8orf33, CAP1, CAPRIN1, CAPZA1, CARS1, CASC3, CCDC47, CCPG1, CCT2, CCT3, CCT4, CCT5, CCT6A,
CCT7, CCT8, CDC23, CDC42, CDC42SE2, CDC50A, CDC5L, CDC6, CDCA7L, CDK6, CDV3, CHD4, CHEK1, CHORDC1, CHSY1, CIRBP, CKS1B, CLTC, CLUH, CMPK1, CNBP, COPA, CPSF2, CPSF6, CSDE1,
CSE1L, CSNK1A1, CSNK2A1, CTNNB1, CYCS, CYTIP, DAP3, DARS1, DCAF13, DCP2, DDX1, DDX17, DDX21, DDX27, DDX39B, DDX3X, DDX5, DDX56, DHX15, DHX9, DIAPH1, DKC1, DNAJA1, DNAJC7, DPF2,
EEF1B2, EIF1, EIF2S1, EIF2S2, EIF3A, EIF3B, EIF3D, EIF3E, EIF3J, EIF3M, EIF4A1, EIF4A2, EIF4B, EIF4G2, EIF4H, EIF6, ENSA, ETF1, EWSR1, EXOSC10, FAF2, FAM168B, FAM91A1, FARSB, FAT1,
FIP1L1, FOXO3, FTH1, FTL, FUBP1, FUS, FXR1, G3BP1, GARS1, GLO1, GNB1, GNL2, GNL3, GOLM1, GPAT4, GPATCH4, GRSF1, GTPBP4, H3-3B, HACD3, HAX1, HCFC1, HDAC2, HDGF, HELZ,
HLA-E, HMGB1, HMGB2, HMGN2, HNRNPF, HNRNPK, HNRNPL, HNRNPM, HNRNPU, HSF1, HSP90AA1, HSPA4, HSPA8, HSPA9, HSPD1, HSPH1, HUWE1, IARS1, IGHG1, IK, IMPDH2, INTS7, IPO7, KARS1, KAT6A,
KIDINS220, KIF22, KMT2A, KPNA4, KPNB1, LARS1, LMNB1, LPIN1, LPXN, LRRC75A, LTAP1, MACROH2A1, MAPRE1, MATR3, MAZ, MBNL1, MCL1, MCM2, MCM3, MCM4, MCM6, MCMBP, MED1, MED13, MFN2,
MFNG, MIB1, MMADHC, MORF4L1, MRPL3, MRPL37, MRPS18B, MRPS30, MT-ATP6, MT-CO1, MT-CO2, MT-CYB, MT-ND2, MTCH1, MTDH, MTHFD2, MTREX, MTRNR2L12, MYC, MYL6, NAA15, NAA20, NAA50, NACA, NARS1,
NBR1, NCAPG, NCOA4, NDUFB9, NEK9, NELFE, NFE2L1, NLE1, NMD3, NMT1, NOB1, NOL11, NOLC1, NONO, NOP2, NOP58, NOTCH2, NPM1, NSUN2, NSUN5, NUCKS1, NUCLEOLIN, NUFIP2, NUP153, NUP155,
NUP50, NUP62, NUP98, OAZ1, ODC1, PA2G4, PAFAH1B1, PAICS, PAPOLA, PCBP2, PDS5A, PEA15, PEF1, PELP1, PES1, PLRG1, PNRC2, POLDIP3, POLR1F, POLR2C, PPIL1, PPP1CB, PPP2CA, PPP2R1B, PPT1,
PRMT5, PRPF19, PRPF3, PRPF40A, PRPF6, PRRC2B, PSMA5, PSMB6, PSMC1, PSMD3, PSMD4, PSMD8, PTBP1, PTDSS1, PTGES3, PTMA, PTPN11, PUF60, PUM2, RAB10, RACK1, RAD21, RAD23B, RALBP1, RAN,
RANBP2, RAP1B, RBBP4, RBM22, RBM8A, RBPJ, RCC1, RCC2, RFWD3, RIOK3, RNF114, RNF138, RNF40, RNMT, RNPS1, RPA2, RPL10A, RPL11, RPL12, RPL13, RPL13A, RPL15, RPL17, RPL18, RPL18A,
RPL19, RPL23, RPL23A, RPL23AP42, RPL24, RPL26, RPL27, RPL3, RPL30, RPL31, RPL32, RPL35, RPL36A, RPL37, RPL37A, RPL39, RPL4, RPL5, RPL6, RPL7, RPL7A, RPL7L1, RPL9P8, RPLP0, RPS11,
RPS13, RPS14, RPS15A, RPS16, RPS17, RPS18, RPS19, RPS2, RPS23, RPS24, RPS27, RPS27A, RPS3A, RPS4X, RPS6, RPS7, RPS8, RPSA, RRN3, RRP12, RSL1D1, RSL24D1, RTCB, SAE1, SAFB,
SAP18, SARS1, SCNM1, SDC2, SEC62, SERBP1, SERINC1, SET, SETD7, SF1, SF3A1, SF3A2, SF3A3, SF3B1, SF3B2, SF3B3, SF3B4, SFPQ, SGTA, SLC16A1, SLC1A5, SLC35F2, SLC38A1, SLC39A6, SLC3A2,
SLC7A1, SLC7A5, SMARCA5, SMARCE1, SMC4, SMG1, SMG5, SMG7, SNHG32, SNW1, SON, SORD, SRCAP, SRP72, SRPK1, SRPRB, SRRM2, SSRP1, STAG2, STARD7, STIP1, STRAP, SUMF2, SUPT5H, SYNCRIP,
SZRD1, TARS1, TBL1XR1, TCEA1, TCP1, TFRC, TM9SF3, TMBIM6, TMCO1, TMED9, TMEM33, TMPO, TNPO1, TNPO3, TPM3, TPT1, TRIM28, TTC17, TTLL12, TUBA1B, TUBA1C, TXNRD1, U2AF2, U2SURP, UBA2,
UBA52, UBB, UBC, UBE2J1, UBQLN1, UBR4, UBR5, UCK2, UHMK1, UPF1, USP1, USP10, USP14, USP22, USP36, USP7, UTP4, VCP, VIRMA, VOPP1, VPS72, WASF2, WBP11, WDR3, WDR43,
WDR82, XAB2, XPO1, XPO7, XRCC5, XRN2, YARS1, YKT6, YME1L1, YTHDF2, YWHAE, YWHAG, YWHAQ, YWHAZ, ZC3H15, ZFR, ZMAT2, ZNF207, ZPR1, ZRANB2

Down-regulated or lower (496):
ABR ACAT1 ACAT2 ACLY ACTN1 ACTN4 ADA ADAM15 ADAM23 ADAMTS15 ADD3 AGAP3 AHCY AHNAK AKNA AKR1B1 ALDOA ALDOC AMD1 AMPD1 ANKRD12 ANKRD27 ANXA11 ANXA2 ANXA5
ANXA6 AP1B1 AP2A1 APBA2 APEH APLP2 APOBEC3C APP AQP3 ARHGAP4 ARHGDIA ARHGDIB ARHGEF2 ARL6IP4 ARL6IP5 ARPC1B ARPC2 ARPC3 ATF6B ATP13A1 ATP2A3 ATP5F1A ATP5F1B ATP5F1C ATP5F1D
ATP5IF1 ATP5MC1 ATP5MC3 ATP8B2 BAG6 BCKDK BCR BDH1 BLMH BMP8B BRAT1 BSCL2 BST2 CALM1 CALM3 CALN1 CALR CANX CAPN1 CAPNS1 CCM2 CCNB1 CCND2 CCNF CCNG1
CCR1 CD320 CD48 CD74 CD79B CD81 CDC25B CDKN2C CFL1 CGN CHRNA5 CHST12 CKB CLIC1 CLPTM1 CLPTM1L CMIP CNDP2 CNN2 CNTNAP1 COPE CORO1A CORO7 COX7B COX8A
COXFA4 CPNE3 CPSF1 CPT1A CS CSK CSNK1G2 CSNK2B CTBP1 CTHRC1 CTNNA1 CTSA CUTA CYBA CYBC1 CYFIP1 CYFIP2 DAZAP1 DBI DBNL DCTN1 DCXR DDB1 DDOST DDX46
DECR1 DEPP1 DERL3 DHCR24 DHCR7 DNMT3B DNPH1 DOK3 DPYD DUS1L DUT DVL1 DYNC1H1 DYNLL1 E2F4 ECH1 ECI2 EDEM3 EEF1A1 EEF2 EEIG2 EIF3C EIF3CL EIF4G1 EMB
ENC1 EPOP ERGIC1 ERO1A ESYT1 FADS2 FAM117A FASN FBL FDFT1 FDPS FHOD1 FKBP8 FLII FLNA FLOT2 FMNL1 FNBP1 FXYD5 G6PD GANAB GCDH GFUS GLMP GLUL
GNAI2 GNG5 GOT2 GPAA1 GPI GPX4 GRK2 GRK6 GRN GTF2I GUCD1 GYG1 H3-3A HADHA HDAC7 HERPUD1 HEXB HGF HLA-A HLA-C HLA-DPA1 HLA-DRA HMGA1 HMGCS1 HMGN4
HNRNPA1 HNRNPA2B1 HNRNPA3 HNRNPC HNRNPD HPCAL1 HSD17B10 HSP90AB1 HSP90B1 HSPA5 HYOU1 IDH2 IDI1 IFI30 IGF1 IGFBP7 IGKC IGKV3-15 IGKV3D-15 IKZF2 IKZF3 IL27RA IL2RG IL32 IL6R
INSIG1 INTS1 ITGAL ITGB7 ITM2C JCHAIN JPT1 JSRP1 KCNAB2 KIAA0040 LAMC1 LAMP1 LASP1 LDHA LDHB LDLRAP1 LIG1 LIME1 LITAF LMAN2 LMNA LMNB2 LPCAT1 LRBA LRP10
LRP5 LRRK1 LSP1 LSS LY6E LY75 MACF1 MAF MAFK MAN1A1 MANF MAP4 MAT2A MBTPS1 MDH2 MED24 MICOS13 MIF MINK1 MKI67 MKNK2 MLC1 MLEC MLX MOB3A
MOGS MRPL4 MRPS24 MSMO1 MSN MSTO1 MT-ND1 MT-ND4L MTCL1 MYB MYBBP1A MYBL2 MYH9 MYL12A MYO1C MZB1 NAP1L1 NAPRT NBEAL2 NCAPD2 NDRG1 NDUFAF3 NDUFS7 NDUFV1 NDUFV2
NEDD9 NFIL3 NHERF1 NHP2 NME1 NME2 NMU NNT NOMO1 NOMO2 NRROS NT5DC2 NUCB1 NUP210 ORAI2 P4HB PABPC1 PABPC4 PAPSS1 PARP1 PBXIP1 PC PDIA3 PDIA4 PDIA6
PEBP1 PFKL PFKM PFKP PFN1 PGAM1 PGD PGK1 PIEZO1 PIP5K1C PITRM1 PKM PLEC PLEKHA2 PLEKHH3 PNP POLD2 PPIB PRDX1 PRDX2 PRDX3 PRDX6 PREX1 PRKCSH PRKD2
PRKDC PRMT1 PRPF8 PRPS2 PRR14 PRSS21 PSAP PSMB10 PSMB3 PSMD2 PSME1 PSME2 PTK2B PTOV1 QARS QSOX1 RAC2 RAC3 RALGDS RAP1A RASA3 RASSF2 RASSF5 RBBP7 RCSD1
RECQL4 REPIN1 RFLNB RGS14 RNASET2 RNF145 RNF213 RNH1 RPL14 RPL28 RPL41 RPL8 RPLP1 RPLP2 RPN1 RPN2 RPS12 RPS20 RPS28 RPS3 S100A11 SAMD9L SAPCD2 SBNO2 SCARB1
SCD SCPEP1 SCRIB SEC61A1 SEC61B SEL1L SFRP2 SH3BP1 SHMT2 SKIC2 SLA SLC25A10 SLC25A22 SLC25A39 SLC25A5 SLC2A4RG SLC37A4 SLC39A4 SLC52A2 SLC75A1 SMARCA4 SND1 SNRNP200 SNRPD2 SOX12
SPTAN1 SQLE SREBF1 SRGN SRM SRSF1 SRSF2 SRSF3 SRSF7 SSR2 ST14 ST3GAL1 STRA13 STX10 SUB1 SULF1 SULF2 SUN2 SVIP TAGLN2 TAPBP TBCD TCF25 TCOF1 TECR
TENM3 TENT5C TGFB1 TIMP2 TK1 TKT TLN1 TMEM147 TMSB10 TMSB4X TNFRSF17 TOP1MT TOP2A TPR TPST2 TRAF7 TRAM2 TRAP1 TRAPPC1 TRIP13 TSPO TUBB TUBB4B TUBG1 TUFM
TXNDC5 UAP1 UBA1 UNC13C UQCRC1 UQCRC2 UTP3 VARS1 VAT1 VAV1 VIM VKORC1 VPS26B WASHC5 WHRN XRCC6 YBX1 YBX3 ZNF217 ZNF512B ZNF706
